Facilitates Quantitative 231 Pep-E3 GSE144290 1
Homo sapiens, Enrichr library RNAseq Automatic GEO Signatures Human

Study: GSE144290
Set type: genes differentially expressed between conditions of a GEO RNA-seq study

Up-regulated or higher (249):
AC240274.1 ACOT2 ACTN1 ADAMTS1 ADGRF5 AFAP1L2 AHSA1 AJUBA AKT1S1 AL589743.1 ALOX5 AMIGO2 ANO5 AP5Z1 ARHGEF35 ARHGEF5 ARMC6 ATF4 ATF5 ATP6V0D1 ATP6V1D B3GALT5 BACE2 BCAR1 BCL2L2
BCL9L BRPF3 C22orf46P CA8 CALB2 CAVIN3 CCDC137 CCDC69 CCNE1 CCRL2 CD82 CDK20 CEMIP CFP CHRDL1 CHRM3 CHST10 CLCN5 CLMP COL4A5 COL7A1 CREB3L1 CTSB CTSD CTSL
CYP1B1 CYRIA DNAJA1 DNAJB1 DOK3 DUXAP8 DUXAP9 EDARADD EHD1 EIF2B2 EIF2S1 ENTPD5 EPDR1 EPHB2 ERF ERVK3-1 ESAM EVI2B EXO5 F2RL1 FAM78B FAT3 FCF1 FLG FLRT2
FLVCR2 FTH1 FTL G0S2 GABRA3 GALC GALNS GALNT12 GBA1 GFPT2 GGT1 GINS2 GNPDA1 GNS GPATCH4 GPRC5C H1-2 H2AX H2BC12 HBEGF HDX HES1 HLA-B HMGN5 HNRNPM
HS1BP3 HSD17B10 HSD3B7 HSPA8 HSPB8 HTR1F HYDIN ICAM1 IER3 IGSF3 IL1R1 ISM1 JAGN1 KEAP1 KRT80 KYNU LAMC2 LAMP1 LAPTM5 LCP1 LDOC1 LIF LINC00680 LIPG LPCAT2
LRR1 LRRN1 M6PR MAGEA6 MAP4K4 MAPKAPK3 MAX MED22 MEGF6 MEPCE MRPL30 MT-CO3 MT-ND1 MTHFD1 MYO5A NCK2 NCOA4 NCOA5 NEU1 NFYA NHERF2 NPC2 NQO1 NRG1 NUP62
ODC1 PALM2AKAP2 PARP2 PCDHB5 PDCL3 PDK3 PEPD PHGDH PHLDB1 PIGH PLAU PLCG2 PLD5 PLEK2 PLEKHG3 PNMA1 POMT2 POP1 POU2F2 PPFIBP2 PPP1R15A PRPF19 PRSS23 PSD4 PSEN1
PTPN21 QRICH2 RAB15 RAB3IL1 RABIF RAD51C RASEF RCN3 RIOX1 RIPK1 RPL5 RPUSD1 RRAD RRAGC RRP7A RXRA S100A4 S1PR3 SDR16C5 SEMA7A SERPINB2 SERPINB8 SF3B4 SIPA1L1 SLAMF7
SLC14A1 SLC16A2 SLC20A1 SLC35F6 SLC36A1 SLC37A2 SLC38A7 SLC4A2 SLC7A5 SLC9A2 SMARCA1 SMOX SNW1 SNX8 SP140 SPANXB1 SPTBN5 SPTLC3 SQSTM1 SREBF1 ST6GAL1 STX3 SURF2 SYNPO TEX261
TGFBI TGM2 TLR4 TM4SF19 TRAF1 TRIM26 TSPOAP1 TXN UAP1L1 UCN2 UHRF1 UNC50 UPP1 UQCRC1 URB2 UTP14A VEGFA VPS18 WDR77 ZC3H14 ZC3H4 ZNF410 ZNF521 ZNF703

Down-regulated or lower (250):
ABCA2, AC125232.1, ACAD10, ACSS3, ADAMTSL4, ADGRA3, ADGRL1, ADGRL2, AFAP1, AGO2, AIF1L, AIG1, AMN, ANKRD13A, ANKRD36C, ANKZF1, APBB2, ARHGAP20, ARHGEF28, ARMCX2, ASIC1, ATG16L2, ATG2B, ATP8B1, ATXN2,
BAIAP3, BCAM, BCL7A, BDNF, BNIP3, BOD1L1, BTG1, C12orf75, C12orf76, CA12, CACNG7, CAVIN2, CCDC88C, CCN2, CDC16, CDC42BPB, CDH4, CDK15, CDK5RAP3, CH17-472G23.4, CHMP1B, CIT, CKB, CLDN4, CNTNAP1,
COL13A1, CPNE7, CPSF1, CPT1C, CREB3L2, CRIM1, DCAF16, DDX60, DENND3, DGKA, DGLUCY, DLG4, DNM1, DUSP1, DUSP6, DYNC1H1, E2F7, EEF1A2, EME1, EML2, EN2, ERCC2, ERRFI1, EXT1, FAM114A1,
FAM133A, FAM216A, FBXL5, FER1L4, FEZ2, FGFR4, FNBP4, FRYL, FST, GASK1A, GFOD3P, GOLGA2P5, GPAT2, GPC6, GRAMD2B, GSTM2, HCFC1R1, HHIP, HID1, HK2, HOXB9, HSPG2, HTT, ICAM5, IL17RE,
IL7R, INF2, INHBB, ITGB4, JAG2, KDM7A, KHDRBS3, KISS1, KLC1, KLHL5, KMT5C, KNTC1, KRABD1, LAPTM4B, LIMCH1, LLGL2, LMBR1L, LMO7, LPCAT4, LPL, LRSAM1, LTA4H, LYAR, MAGED4, MAGED4B,
MAMDC2, MAPK13, MARK3, MATN2, MED28, MEST, MEX3A, MOAP1, MOK, MPHOSPH9, MRPS5, MSH5, MSI2, MSLN, MT-CO2, MT-ND4L, MTMR11, MYH10, N4BP1, NAV3, NDRG1, NEDD9, NFE2L3, NIPSNAP1, NLRP1,
NOL4L, NOXA1, NRBP2, OASL, PALM2AKAP2, PAN2, PARP14, PCID2, PCSK9, PDE4DIP, PDGFRB, PDK1, PEBP1, PEG10, PER1, PHLDA1, PIM1, PLAT, PLCXD2, PLEKHA7, PPFIA4, PPP1R3B, PRKCZ, PRSS3, PSTPIP2,
PTCD3, PTK2, PTK7, RAP1GAP2, RBL2, RBPJ, REEP2, RFC1, RHPN1, RMND5A, RNF10, RNF44, RP4-800G7.2, RPL9P8, RPS6KA5, RPSA, RSRC2, RTEL1, SAT1, SBF2, SCARF2, SCN5A, SEL1L3, SEMA3F, SEMA4G,
SERPINB9, SERTAD2, SETD3, SHCBP1, SHISA3, SHROOM3, SLC25A29, SLC29A2, SLC66A1LP, SLC6A6, SLC75A1, SMARCD3, SMIM14, SNCAIP, SNX30, SOCS2, SPRY2, SRRM1, STC1, TBC1D14, TBC1D4, TCEA3, TENT5C, TMEM91, TPCN1,
TSPAN8, TTC7B, TTLL11, TTLL3, TUBA1A, TXNIP, TXNRD1, UBE3A, UBR5, VWDE, WARS1, WASH6P, WFS1, YY1, ZFYVE21, ZNF217, ZNF251, ZNF558, ZNF585A, ZNF652, ZNF692, ZNF76, ZNF83, ZNF839, ZSCAN18
